# Vorinostat

Organism: Homo sapiens
Source: Harmonizome dataset DeepCoverMOA Drug Mechanisms of Action
Set type: drug perturbation
Association: gene-small molecule associations by differential expression of gene following small molecule perturbation
Measurement: protein expression by mass spectrometry

High expression (98):
- DHRS2 (dehydrogenase/reductase 2)
- VGF (VGF nerve growth factor inducible)
- PEG10 (paternally expressed 10)
- IRF7 (interferon regulatory factor 7)
- NCAM1 (neural cell adhesion molecule 1)
- CCN2 (cellular communication network factor 2)
- CDKN1C (cyclin dependent kinase inhibitor 1C)
- CCND3 (cyclin D3)
- NGFR (nerve growth factor receptor)
- BAIAP3 (BAI1 associated protein 3)
- ARG2 (arginase 2)
- CLU (clusterin)
- NEU1 (neuraminidase 1)
- SORBS1 (sorbin and SH3 domain containing 1)
- EPPK1 (epiplakin 1)
- MT1X (metallothionein 1X)
- CRYM (crystallin mu)
- AKR1C3 (aldo-keto reductase family 1 member C3)
- ABAT (4-aminobutyrate aminotransferase)
- SERPINI1 (serpin family I member 1)
- CDKN1A (cyclin dependent kinase inhibitor 1A)
- DAAM1 (dishevelled associated activator of morphogenesis 1)
- ANGPTL4 (angiopoietin like 4)
- TUFT1 (tuftelin 1)
- CORO1A (coronin 1A)
- SERPINE1 (serpin family E member 1)
- TPM1 (tropomyosin 1)
- TPPP (tubulin polymerization promoting protein)
- MAP2 (microtubule associated protein 2)
- MIDN (midnolin)
- CLIC3 (CLIC family member 3)
- MT2A (metallothionein 2A)
- KIAA0513 (KIAA0513)
- PAG1 (phosphoprotein membrane anchor with glycosphingolipid microdomains 1)
- DOCK4 (dedicator of cytokinesis 4)
- CPA4 (carboxypeptidase A4)
- SYN1 (synapsin I)
- MLLT3 (MLLT3 super elongation complex subunit)
- FBXO3 (F-box protein 3)
- NAT1 (N-acetyltransferase 1)
- DNAJB1 (DnaJ heat shock protein family (Hsp40) member B1)
- GCH1 (GTP cyclohydrolase 1)
- TDRKH (tudor and KH domain containing)
- ABCB1 (ATP binding cassette subfamily B member 1)
- LRRC46 (leucine rich repeat containing 46)
- PPP1R2 (protein phosphatase 1 regulatory inhibitor subunit 2)
- VWA5A (von Willebrand factor A domain containing 5A)
- HYKK (hydroxylysine kinase)
- H1-0 (H1.0 linker histone)
- GFPT2 (glutamine--fructose-6-phosphate transaminase 2)
- MFGE8 (milk fat globule EGF and factor V/VIII domain containing)
- GABRQ (gamma-aminobutyric acid type A receptor subunit theta)
- DERPC (DERPC proline and glycine rich nuclear protein)
- NOVA1 (NOVA alternative splicing regulator 1)
- HPCAL4 (hippocalcin like 4)
- DEPTOR (DEP domain containing MTOR interacting protein)
- CA8 (carbonic anhydrase 8 (inactive))
- ATF3 (activating transcription factor 3)
- ODC1 (ornithine decarboxylase 1)
- ABTB3 (ankyrin repeat and BTB domain containing 3)
- DKK1 (dickkopf Wnt signaling pathway inhibitor 1)
- CCDC170 (coiled-coil domain containing 170)
- CALU (calumenin)
- GM2A (ganglioside GM2 activator)
- VWA5B2 (von Willebrand factor A domain containing 5B2)
- DPYSL4 (dihydropyrimidinase like 4)
- NCKAP5L (NCK associated protein 5 like)
- CAPN5 (calpain 5)
- RAET1G (retinoic acid early transcript 1G)
- ALDOC (aldolase, fructose-bisphosphate C)
- IRF6 (interferon regulatory factor 6)
- TPM3 (tropomyosin 3)
- SERPINB9 (serpin family B member 9)
- MAPK8IP3 (mitogen-activated protein kinase 8 interacting protein 3)
- LMCD1 (LIM and cysteine rich domains 1)
- NARF (nuclear prelamin A recognition factor)
- CASZ1 (castor zinc finger 1)
- RAB3A (RAB3A, member RAS oncogene family)
- OASL (2'-5'-oligoadenylate synthetase like)
- SLC9A1 (solute carrier family 9 member A1)
- KIF21B (kinesin family member 21B)
- OPTN (optineurin)
- GCDH (glutaryl-CoA dehydrogenase)
- SNAP29 (synaptosome associated protein 29)
- PLCD1 (phospholipase C delta 1)
- ZER1 (zyg-11 related cell cycle regulator)
- IDI1 (isopentenyl-diphosphate delta isomerase 1)
- CSRP2 (cysteine and glycine rich protein 2)
- PLA2G15 (phospholipase A2 group XV)
- CPEB4 (cytoplasmic polyadenylation element binding protein 4)
- ZFP36 (ZFP36 zinc finger CCCH-type)
- BPGM (bisphosphoglycerate mutase)
- ALAD (aminolevulinate dehydratase)
- GSKIP (GSK3B interacting protein)
- OSTF1 (osteoclast stimulating factor 1)
- JPT1 (Jupiter microtubule associated homolog 1)
- CYLD (CYLD lysine 63 deubiquitinase)
- MAP1A (microtubule associated protein 1A)

Low expression (100):
- LTBR (lymphotoxin beta receptor)
- HOXB8 (homeobox B8)
- EREG (epiregulin)
- TGIF1 (TGFB induced factor homeobox 1)
- E2F8 (E2F transcription factor 8)
- PDE4B (phosphodiesterase 4B)
- JDP2 (Jun dimerization protein 2)
- TRIB1 (tribbles pseudokinase 1)
- PLAU (plasminogen activator, urokinase)
- HAS3 (hyaluronan synthase 3)
- RARG (retinoic acid receptor gamma)
- MLPH (melanophilin)
- ZBTB1 (zinc finger and BTB domain containing 1)
- ADAM19 (ADAM metallopeptidase domain 19)
- CCNA2 (cyclin A2)
- PCLAF (PCNA clamp associated factor)
- HOXB7 (homeobox B7)
- PPRC1 (PPARG related coactivator 1)
- KANSL1 (KAT8 regulatory NSL complex subunit 1)
- ZBTB8A (zinc finger and BTB domain containing 8A)
- NR1D1 (nuclear receptor subfamily 1 group D member 1)
- TFAP4 (transcription factor AP-4)
- WEE1 (WEE1 G2 checkpoint kinase)
- SCARA3 (scavenger receptor class A member 3)
- ZBED2 (zinc finger BED-type containing 2)
- F3 (coagulation factor III, tissue factor)
- RHOBTB3 (Rho related BTB domain containing 3)
- RGS3 (regulator of G protein signaling 3)
- CFAP97 (cilia and flagella associated protein 97)
- DUSP4 (dual specificity phosphatase 4)
- UCK2 (uridine-cytidine kinase 2)
- SMAD1 (SMAD family member 1)
- ZNF367 (zinc finger protein 367)
- SOCS6 (suppressor of cytokine signaling 6)
- AEN (apoptosis enhancing nuclease)
- CUEDC1 (CUE domain containing 1)
- DDR1 (discoidin domain receptor tyrosine kinase 1)
- TYRO3 (TYRO3 protein tyrosine kinase)
- ADGRG6 (adhesion G protein-coupled receptor G6)
- MROH6 (maestro heat like repeat family member 6)
- CYP24A1 (cytochrome P450 family 24 subfamily A member 1)
- SENP6 (SUMO specific peptidase 6)
- HS6ST2 (heparan sulfate 6-O-sulfotransferase 2)
- TCF12 (transcription factor 12)
- BCAR3 (BCAR3 adaptor protein, NSP family member)
- E2F2 (E2F transcription factor 2)
- ESCO2 (establishment of sister chromatid cohesion N-acetyltransferase 2)
- FOXM1 (forkhead box M1)
- HOXB4 (homeobox B4)
- JADE2 (jade family PHD finger 2)
- MID1IP1 (MID1 interacting protein 1)
- CDC25B (cell division cycle 25B)
- CXXC5 (CXXC finger protein 5)
- PATZ1 (POZ/BTB and AT hook containing zinc finger 1)
- OSMR (oncostatin M receptor)
- PRDM4 (PR/SET domain 4)
- MET (MET proto-oncogene, receptor tyrosine kinase)
- SLC16A6 (solute carrier family 16 member 6)
- KEAP1 (kelch like ECH associated protein 1)
- TRIM8 (tripartite motif containing 8)
- STC2 (stanniocalcin 2)
- TP73 (tumor protein p73)
- ADGRF1 (adhesion G protein-coupled receptor F1)
- HOXB9 (homeobox B9)
- TNS4 (tensin 4)
- ZNF777 (zinc finger protein 777)
- ADGRG1 (adhesion G protein-coupled receptor G1)
- ODAD2 (outer dynein arm docking complex subunit 2)
- PHLDA1 (pleckstrin homology like domain family A member 1)
- NSD2 (nuclear receptor binding SET domain protein 2)
- KCNN4 (potassium calcium-activated channel subfamily N member 4)
- PLIN2 (perilipin 2)
- TRIM7 (tripartite motif containing 7)
- TRAF5 (TNF receptor associated factor 5)
- MYRF (myelin regulatory factor)
- MYC (MYC proto-oncogene, bHLH transcription factor)
- HYLS1 (HYLS1 centriolar and ciliogenesis associated)
- SUV39H1 (SUV39H1 histone lysine methyltransferase)
- VCAN (versican)
- TFAP2A (transcription factor AP-2 alpha)
- SACK1B (scaffolding CK1 anchoring protein B)
- NHSL1 (NHS like 1)
- PSRC1 (proline and serine rich coiled-coil 1)
- ZFP36L2 (ZFP36 like 2 zinc finger CCCH-type)
- CDX2 (caudal type homeobox 2)
- TMEM51 (transmembrane protein 51)
- SMAD3 (SMAD family member 3)
- EHF (ETS homologous factor)
- MAZ (MYC associated zinc finger protein)
- PRNP (prion protein (Kanno blood group))
- TNFRSF1A (TNF receptor superfamily member 1A)
- SERPINC1 (serpin family C member 1)
- PHF19 (PHD finger protein 19)
- SATB2 (SATB homeobox 2)
- PHF20 (PHD finger protein 20)
- TYMS (thymidylate synthetase)
- CHST3 (carbohydrate sulfotransferase 3)
- EPC1 (enhancer of polycomb 1)
- ZFX (zinc finger protein X-linked)
- LZTS2 (leucine zipper tumor suppressor 2)

Link: https://pubchem.ncbi.nlm.nih.gov/compound/5311
